Organism: Homo sapiens
Source: Harmonizome dataset Carcinogenome Chemical Perturbation Carcinogenicity Signatures
Set type: small molecule perturbation
Association: gene-small molecule perturbation associations by differential expression of gene following small molecule perturbation
Measurement: gene expression by L1000 assay

Increased expression (34):
NOTCH1 ABHD6 MLLT11 CXCL2 MAPKAPK5 SIRT3 RPL39L ABCC5 SFTPB P4HTM HLA-DMA GPER1 STIMATE ADRB2 HOXA10 HERC6 UBQLN2 ZNF589 PPARG AGL CHMP6 PFKL KIF20A TIMM17B SNAP25
ADH5 MAP7 GARRE1 TRMT61B CYCS CIAO3 CGRRF1 JADE2 TIAM1

Decreased expression (26):
- LDHD (lactate dehydrogenase D)
- TLR4 (toll like receptor 4)
- CDC20 (cell division cycle 20)
- PRCP (prolylcarboxypeptidase)
- VAT1 (vesicle amine transport 1)
- CNDP2 (carnosine dipeptidase 2)
- TMEM109 (transmembrane protein 109)
- ST6GALNAC2 (ST6 N-acetylgalactosaminide alpha-2,6-sialyltransferase 2)
- EGF (epidermal growth factor)
- TSPAN4 (tetraspanin 4)
- FBXL12 (F-box and leucine rich repeat protein 12)
- DNM1L (dynamin 1L)
- HERPUD1 (homocysteine inducible ER protein with ubiquitin like domain 1)
- FGFR4 (fibroblast growth factor receptor 4)
- TRAP1 (TNF receptor associated protein 1)
- NRIP1 (nuclear receptor interacting protein 1)
- CCNB2 (cyclin B2)
- DDIT4 (DNA damage inducible transcript 4)
- SLC7A5 (solute carrier family 7 member 5)
- GNAS (GNAS complex locus)
- GPR65 (G protein-coupled receptor 65)
- CRTAM (cytotoxic and regulatory T cell molecule)
- RAI2 (retinoic acid induced 2)
- FXYD6-FXYD2 (FXYD6-FXYD2 readthrough)
- OXA1L (OXA1L mitochondrial inner membrane insertase)
- PRKAR2B (protein kinase cAMP-dependent type II regulatory subunit beta)

Gene set: CRCGN009_HEPG2_24H:L24
chlorphenamine 1.25 um perturbation at 24 h in HEPG2 (Carcinogenome)
